Set: CPC015 MCF7 6H-meptazinol hydrochloride-10.0
Species: Homo sapiens
Database: Enrichr library LINCS L1000 Chem Pert
Set type: genes differentially expressed after treatment with a drug or compound
Resource: https://clue.io/

Up-regulated or higher (21):
TALDO1 DNAJB4 PPFIBP2 FAM234B TOX4 KRIT1 PPP1R14B AIPL1 PPID TANC2 REEP4 MPP3 ADRA1A NTRK2 WNT7A ZNF83 RPA1 ZNF821 CCND2 RREB1 TAOK2

Down-regulated or lower (22):
ABHD5, AGL, AKIRIN2-AS1, AKR1A1, APOOL, ARHGAP35, ASAP3, BTD, CILP, POLR1HASP, ZNF839, ZNF84, ZNF93, ZNHIT1, ZNRF4, ZP2, ZPBP, ZRSR2, ZSCAN12, ZSCAN16, ZYX, ZZEF1
